Experiment: TINCR experiment 1
Species: Homo sapiens
Database: LncRNA2Target, expression changes after lncRNA knockdown or overexpression

Genes that go up (33):
KIR2DL3, F12, NUF2, CTH, KRT19, NDUFAF4, LY96, NPM3, ECI1, RRM2B, COTL1, GPX2, FAM216A, ASNS, SMKR1, EPCAM, ACOT4, DEPDC7, MCM3AP-AS1, MCRIP2, BCS1L, TBC1D24, LINC00113, ADORA2B, TIPIN,
TM7SF3, FAS, FLVCR1, GPAT3, SLC6A14, PM20D2, PITX1, EPS8

Genes that go down (95):
LMTK3, FETUB, AMDHD1, LYNX1, ALDOC, ACER1, RDH12, GNA14, GPRIN2, KRT2, PALD1, ZBTB7C, VSIG10L, SFTA2, FARP2, MYH14, RHOU, LOC283070, KANK4, PLA2G2F, PLXDC2, ZNF662, RPTN, NEB, CRISPLD2,
KRT9, SLC46A2, HOMER2, OASL, DSC1, KRT4, KRT1, NDRG4, CCDC3, KRT77, COXFA4L2, GCNT3, EDDM13, MSMB, CAMK1D, PTPN21, SLC39A2, FA2H, AADACL2, ELF5, LOC153684, CPM, NEFM, PADI1, FRY,
HYAL4, FHDC1, CRYAB, PLBD1, C5orf46, IL38, MRGPRX3, SORT1, ELOVL4, IL22RA1, NFATC2, ARL5A, MSX2, MYRFL, WFDC21P, COL5A1, LIPH, PTGER3, ITPKB, FABP4, ITGAM, CSF2RB, UPK1A, DLX5, CD36,
SMIM5, PYDC1, KCNE1, CCL27, MXRA5, TGM5, TGFBI, SPTSSB, CRNN, CYP4F22, CEMIP, NMNAT2, KCTD11, PGLYRP3, COL22A1, FGD2, KRT10, FNIP2, TINCR, PDZK1IP1
